Quantitative Transcriptomes Mtorc2-Suppressed Glioblastoma GSE138475 1
Homo sapiens, Enrichr library RNAseq Automatic GEO Signatures Human

Study: GSE138475
Set type: genes differentially expressed between conditions of a GEO RNA-seq study

Up-regulated or higher (250):
ABCD1, ABHD17C, ACSL4, ADAM19, ADCY6, ADGRD1, AKR1C1, AMPD2, ANKRD52, APAF1, ARFGAP1, ARL4C, ATOSB, ATP8B2, B4GAT1, BCL9L, BDKRB2, BDNF, BLOC1S5-TXNDC5, BMP2, BRWD3, C1orf198, C6orf120, CALHM5, CAPN1,
CARD19, CASTOR1, CBX6, CCND1, CD276, CD55, CEBPB, CEBPD, CEMIP, CEMIP2, CERCAM, CFAP52, CHPF, CHPF2, CLDND1, CMKLR1, CNOT12, COL1A2, COL4A5, COL4A6, COL5A2, COL8A1, CORO1B, CREB3L2, CSF1,
CSF3, CSGALNACT1, CSGALNACT2, CTSD, CXADR, CYP1B1, CYP26B1, DCBLD1, DDA1, DGCR2, DIO2, DPY19L1, DTX4, DUSP1, DUSP4, EHD3, ENTPD4, ENTPD6, EPN2, EREG, ESYT2, EXTL3, EYA4, FAM167A, FAM222B,
FASTK, FGF7, FILIP1L, FLOT2, FNDC3A, FOXF1, FST, FTH1, FURIN, FZD8, GAREM1, GDE1, GDI1, GNAI1, GOLGA2, GOLGA7B, GOPC, GPCPD1, GPR157, GPR37, HELZ2, HGF, HIPK1, HIPK2, HPCAL1,
HR, HSPA2, HYOU1, IDS, IER5L, IGFBP1, IGFBP4, IGFBP5, IL1B, IL1R1, IL33, IL6R, IQSEC2, IRF2BPL, ITGA5, ITPRIPL2, JAK2, JUNB, KCNJ2, KDM6B, KLC2, KLF13, LDLR, LIMK1, LMBR1L,
LMLN, LPAR1, LPIN2, LYPLA2, MADD, MAFK, MAP2, MAP3K10, MAP3K5, MCTP2, MEIS3, MIDN, MOGS, MSC, MT1E, MTHFR, MVP, NACC2, NBEA, NDEL1, NDNF, NDST1, NFKB2, NID2, NKIRAS2,
NLRC5, NPTN, NR4A1, NR4A2, ORAI3, P3H4, PAPPA, PARP10, PCDHGC3, PCNX1, PGAP6, PLAT, PLAU, PLPPR2, PLPPR4, PRKAA2, PRKCE, PRRC1, PRRX1, PSAP, PSD3, PSKH1, PTGS1, PTGS2, PTPRG,
PTX3, PXDN, RAB43, RBFOX2, RETREG3, RGS4, RHOB, RNF145, RNPEPL1, RP11-468E2.1, RPS6KA2, SAT1, SDC4, SEMA3D, SEMA6D, SEMA7A, SERINC3, SERP1, SFXN3, SGPL1, SH3PXD2A, SH3PXD2B, SLC14A1, SLC16A6, SLC1A3,
SLC2A3, SLC31A1, SLC39A11, SMOC1, SNED1, SPECC1L-ADORA2A, SQOR, SSH1, ST6GALNAC4, STAT3, STAT5B, STC1, STK4, TAP1, TBC1D9, TCIM, TERF2IP, TFAP2C, TGFBR2, TIMP3, TLNRD1, TMED4, TMEM100, TMEM164, TMEM245,
TMEM87B, TNFRSF11B, TNFRSF21, TNRC18, TP53INP2, TPCN1, TPRG1L, TRIB2, TTYH3, TUBB3, TVP23B, UNC13B, USP43, VAT1L, VGF, VWA5A, WBP2, WIPI1, WLS, WNT5A, XBP1, ZBTB7A, ZC3H12A, ZFAND5, ZSWIM4

Down-regulated or lower (250):
AURKA, KPNA2, JPT2, NRAS, SMC2, H2AZ1, HMMR, TOP2A, TUBB6, TCEA1, JAM3, ITGA2, MTDH, USP14, P4HA1, RSL24D1, CANT1, UBE2C, AK4, TFPI, PIMREG, NCAPG2, C12orf75, CALM2, DAG1,
TPX2, AP1S2, ENO1, TMPO, BNIP3, CERK, HJURP, CCDC34, PABPC1, TMEM106C, KNL1, NRP1, FBN1, SVIP, TSN, SEPTIN11, ACTN4, CDC42, IGF2BP3, ASPH, LAP3, PALM2AKAP2, FERMT2, MCM2, KNTC1,
XRCC5, NDC80, MMGT1, HSP90AA1, FTL, YWHAZ, CCSER2, NUSAP1, NT5E, WWTR1, MTOR, UFL1, CERS6, KIF2C, MCM7, CMPK1, CANX, FOSL1, SMCHD1, CORO1C, CKS2, CCNB2, FSTL1, POGLUT3, PIP4K2A,
HSPA8, STAMBP, CD44, NSD2, CAMK2N1, CDC6, E2F1, ARHGAP35, ARHGAP11A, PSMD2, TCF19, KIF11, KIF15, UHMK1, CDK6, MCM4, SMAD5, PPP2CA, ARL5A, RCN2, CKS1B, DCBLD2, GFPT1, ALCAM, CENPE,
NRIP1, FANCI, CENPI, HSP90AB1, CNOT6, CENPF, CHCHD3, HMGN2, RACGAP1, PLK1, PRPF4, PRKDC, TGFBR1, FGF2, HSP90B1, IRAK1, KIF14, KIF20A, FAF2, SMC1A, PBK, SPAG5, KTN1, BIRC2, LRRC58,
KIF23, ZDHHC20, ARPC5, TMED10, ATP13A3, TYMS, LMNB2, PRC1, BUB1, MYO1B, ZNF395, ANXA1, FXYD5, MRFAP1, PRKCA, SMC4, AC090094.1, POLA1, CKAP5, RANGAP1, TPT1, SDC1, MYO10, HBEGF, EGFR,
ASPM, FOXM1, AOX1, MAN2A1, CD2AP, MOCS2, CSE1L, DLGAP5, NPM1, NCAPG, EMP1, ZMYND11, TUBB4B, EFCAB14, RRM1, AXL, SHISAL1, RPE, VPS25, IL13RA1, DLG5, RAD21, NCAPD2, ANP32E, CENPU,
RICTOR, PGAM1, PKIA, CLOCK, TFRC, GLIPR1, MCM3, ACTG1, MAPK1, VAMP3, PITRM1, PDE5A, CDKN3, CRIM1, CDK1, UQCRC2, TTL, CLIC4, DHFR, CDK5RAP2, MELK, KIF4A, NUP155, EEF1A1, CKAP2,
RRAGC, CLINT1, CCNB1, BIRC5, FASN, IQGAP3, LDHA, TUBB, KPNB1, VIM, TMBIM6, RRM2, ANLN, OAZ1, RAB3B, NUP50, SSX2IP, WSB2, CDC20, PARP1, FLNC, RBMX, SMS, DNAAF5, PTMA,
MTPN, SH2B3, EIF4G1, TUBA1B, PMP22, HNRNPA3, RAB14, ACTB, CAV1, MAPK14, ENC1, HLTF, TGFBI, PTTG1IP, STMN1, KPNA4, MKI67, BUB1B, LIPA, HILPDA, ZWINT, SCD, CEP55, RPS6, ANXA2
